# Procaine-2500 mg/kg in Water-Rat-Heart-3d

Organism: Rattus norvegicus
Source: Enrichr library DrugMatrix
Set type: genes differentially expressed in rat or human cells and tissues after a compound
Resource: https://ntp.niehs.nih.gov/drugmatrix/

Up-regulated or higher (360):
Xpo1, Dnaja2, Cyb5b, C2, Lhfpl6, Ccni, Cert1, Cept1, Actr10, Rbbp7, Rpl32, Wdr18, Eef2, Selenow, Tsen34, Hmga2, Gclm, Arl8b, Tbca, Stn1, Kdelr2, Trim35, Ndufa5, Klhl41, Lmcd1,
Arcn1, LOC100910973, Hspe1, Pip4p2, Mdh2, Rbis, Cycs, Arl6ip5, Tmem212, Hspb7, Ctsf, Atad1, Gbe1, Selenof, Ttc1, Lum, Dab2ip, Smim3, Pacc1, Grpel1, Actn2, Cav1, Ctnnal1, Txndc12, Nop53,
Ankrd10, Oas1k, Ccl6, Arl2bp, Klf4, Cdipt, Rbm18, Snrpb, Dnajc9, Atp5po, Hnrnpk, Arf4, Tmod1, Mgp, Tmed9, Dnajc8, Chchd3, Mrps30, Zfp91, Trappc13, Fth1, Fgf9, Zfp36, Acot13, Dyrk2,
Tmed2, Mier1, Atp6v1f, Mxd4, Txnip, Sorbs1, Mfn2, Anxa1, Mob4, Tagln2, Adprhl1, Perp, Tpd52l1, Alox15, Id1, Penk, Kcnt1, Hrc, Rcan2, Uba2, Igfbp5, Sts, Ybx3, Dlat, Cebpd,
Rps10, Ubl3, Cdc50a, Psma4, Nedd8, Ccdc141, Washc3, Prickle1, Vegfa, Bckdhb, Nfkb1, Nfib, Nme2, LOC494529, Acadl, Nnt, Myh9, Sdcbp, Scn4a, Fos, Pnrc2, Pmp22, Mrps27, Msl3, Kat2b,
Sesn1, Sdf4, Bag3, Timm10, Pgc, Scn1b, Ldha, Ivns1abp, Marchf6, Tyrobp, Eif4g2, Nek9, Slc30a9, Mrps35, Psme2, Ywhah, Aifm1, Pecr, Anp32a, Lrrc4b, Pfdn2, Atf3, Sod2, Pdk4, Cabcoco1,
Cnn3, Dennd5a, Nlgn2, Slc40a1, Vps51, Tspan12, Asxl1, Efr3a, Cmc1, Khdc4, Nmnat1, Acss2, Mybpc3, Ndufv2, Serbp1, S100a16, Lamtor2, Atp1b1, Cfap20, Abra, Ndufa10l1, Pdp1, Adsl, Rab5if, Snrpel1,
Hmgn1, Vdac2, Rexo4, Lamp1, Clns1a, Rps6, LOC690109, Ciao2b, Calm2, Cpt1b, Clps, Bud31, Klc1, Inpp5a, Ptcd3, Cstb, Dohh, Ltap1, Timm23, Txn1, Psma6, Brox, Rps17, Slc4a1ap, Zfp36l1,
Ece1, Cox5a, Btf3, Spink8, Rnasek, Cdadc1, Smim7, Rbp1, Capn15, Urod, LOC100910558, Mrpl9, Mdh1, Wbp2, Prkar1a, Myl3, Ldhal1, Tpm2, Aldh6a1, Ube2j2, Gsta2, Ifngr1, Fam162a, Sc5d, Afg3l2,
Rpl10, Mrps7, Uqcrc2, Cd74, Rps11, Sulf2, Btbd1, Rpsa, Mrpl43, Ptgr2, Bola1, Postn, Adora3, Eif5, Htra3, Plcg1, Mmp2, Ctla2a, Nexn, Tceal8, Tsc22d4, Dcn, Sypl1, Mrpl11, Fitm1,
Pdlim1, Sh3bgr, Laptm4b, Ppp2ca, Rps19, Stard7, Psmc1, Trappc10, Tppp3, Uqcrh, Pla2g1b, Btg2, Cox8b, Irf7, Ppargc1a, Ankrd13c, Atp5mf, Gdi2, Cops6, Rab28, Dnajc15, Ddit4l, Nomo1, Psma5, Vps25,
Tacr1, Decr1, Hadh, Pnrc1, Sub1, Mrpl32, Cog2, Mif, Kdelr1, Rack1, Coq3, Tfam, Cd63, Fam111a, Cd36, Pgm5, Alas1, Casq2, Scn7a, Dlg1, Lage3, Ssr2, Oxr1, Tspan3, Sod1,
Wbp1l, Cd48, Tgoln2, Btbd10, Park7, Ssr3, Skic8, Nek7, Emc10, Depp1, Snrnp27, Poglut3, Ankmy2, Psme1, Ndfip1, Coq5, Rps8, Vdac3, Enc1, Eif3h, Selenoh, Retreg1, Iars1, Pnpla2, Glod5,
Ccl5, Sorbs2, Srsf11, Ndrg4, Atp5f1c, Babam2, Hprt1, Ccs, Popdc2, Use1, Mrps23, Hnrnpm, Cs, Ube2b, Cops4, Rps20, Hrg, Acat1, Psmd2, Pxmp4, Bzw2, Ndufb10, Dusp3, Calm3, Phb2,
Tmem65, Ergic1, Fundc1, Ugp2, Per1, Lgals3bp, Tcp1, Cfl1, Rnf10, Inhbe

Down-regulated or lower (240):
Abcf1, Acaa2, Acadvl, Acta2, Adam15, Adamtsl4, Agl, Akr1a1, Alas2, Alpk3, Amfr, Anapc2, Ankrd9, Ap2m1, Apoo, Araf, Arhgap21, Arid2, Asic3, Atp5f1a, Atp5mc2, Atp5mc3, Bach1, Banf1, Brd2,
Bri3, Bsg, Btbd2, C17h6orf62-ps1, C20h6orf136, Ca14, Cavin1, Cavin3, Ccnd2, Chst10, Ciapin1, Cisd1, Ckm, Clpp, Clybl, Coa5, Col5a1, Col6a1, Copz1, Coq10a, Cox14, Cox17, Cox18, Cox6a2, Cox7a2l,
Cox7b, Cpd, Crat, Cryab, Csde1, Csrp3, Ctdsp1, Cxxc5, Ddx6, Dennd4b, Dhrs11, Dhrs7c, Dmac1, Dnajb6, Dot1l, Eci3, Eef1b2, Eef1g, Egln1, Ehd2, Eif3g, Eln, Etfb, Fabp4, Fam120a,
Fcf1, Fech, Fhl2, Flna, G0s2, Gatad2b, Gfm1, Gja1, Gnb1, Gpat4, Gpc1, Gpx3, Guk1, Hadhb, Hcfc1r1, Hhatl, Higd2a, Hspb6, Hspb8, Htra1, Ibsp, Idh3g, Immt, Ints14, Iqsec2,
Isg20l1, Itga7, Itm2c, Jup, Kcna2, Kcnk3, Kgd4, Khk, Pnp, Kmt2b, Krcc1, Lamtor1, Lgals1, Lix1l, Lmod2, Lrp1, Ltbp4, Macrod1, Mag, Manbal, Map2k5, Marcksl1, Mcee, Mcrip2, Mesd,
Mfge8, Micos10, Mims1, Mrfap1, Mrpl17, Mrpl4, Mrps16, Mrps24, Mrps9, Mylk3, Ndufaf8, Ndufb8, Ndufs7, Nedd4, Ngdn, Nrbp1, Orai1, Oxa1l, Pabir1, Pacsin2, Pacsin3, Parl, Pcmtd2, Pcsk7, Pdlim3,
Pgam1, Pgap6, Pgk1, Phldb1, Phospho1, Phpt1, Pkdcc, Pkig, Pkp2, Pla2g5, Plec, Pln, Plpp3, Plxnd1, Podxl, Polr2c, Ppa1, Ppif, Ppp1ca, Ppp1cc, Ppp1r14c, Ppp1r18, Ppp2r1b, Prdx2, Prpf6,
Prph, Psmd11, Ptp4a3, Ptpn11, Pts, Puf60, Rai14, Rangrf, Rasl10b, Retsat, Rexo2, Rhot1, Rnps1, Rpl23, Rpl29, Rpl39, Rps3a, Rrad, S100a1, S100b, Samm50, Sbk1, Schip1, Sdhb, Sdhd,
Septin4, Sert1, Shank3, Slc12a7, Slc25a3, Slc25a4, Slc6a18, Smad5, Sparcl1, Sptbn1, Srsf5, Suclg1, Dst, Sumo3, Tcea3, Tgm2, Thada, Timm17a, Timm21, Tle5, Tln1, Tmcc2, Tmem82, Tns1, Tpm1,
Tpt1, Trak2, Trim28, Trim72, Trnt1, Tuba1b, Tubb4b, Uqcc1, Usp2, Usp5, Vim, Wsb2, Ybx1, Ywhag, Zeb1
